Silenced gene: SERPINB1
Species: Homo sapiens
Database: CM4AI KOLF21J CRISPRi Gene Perturbation Atlas, Harmonizome

Up-regulated genes (238):
PPAN, SLX1A, RAD21L1, WT1, DCAF4L1, KDM1A, GTSF1, UPB1, EXTL2, RGS21, CXorf65, EBAG9, SLC5A1, YIPF3, FGFBP1, GRXCR2, CTAGE9, SLC17A8, SPINK6, APLP1, CLEC6A, ANAPC11, PSIP1, SOX3, PDK3,
LDHC, GFRAL, TPCN1, UGT2A1, MRO, CXCL16, ATP5MC1, SCRT2, MOSMO, PCDHB4, JAML, PIWIL1, DMP1, DLX3, ZNF574, LMOD2, PCDH20, EML2, GMFG, SLC2A8, CALU, FAM228A, HHIPL2, CIMIP2C, ZSWIM3,
MYO16, CRYBA1, SHMT1, CXCL13, SCP2D1, LRIT3, PHGR1, RRM2, NME5, TENT5D, RUFY4, SFTPB, C1orf162, RPE65, RAB36, MYL10, CYP27B1, FAM161A, IFIT1B, NUGGC, OR14J1, GPR37L1, PGK1, ZNF641, PKHD1L1,
CDRT4, MYG1, AQP3, FITM1, HPD, WWP2, CST3, ADGRA1, ZNF233, LTF, NUTM2B, NPAP1, HHEX, ZNF764, ELOVL5, LAMTOR2, CCNC, PPP1R3A, SCN3A, MR1, EMCN, ITK, PTGFR, EXOC3L1, CAGE1,
POSTN, IL37, LONRF3, NYX, ZNF208, SLC68A1, MSANTD1, GDF9, TNFSF8, CS, SLCO1B1, MYBPC2, MC5R, ILK, ECEL1, HCST, C11orf91, CMTM5, SMIM47, TLDC2, CYP4B1, RNF224, HEY1, PTPRH, ALOXE3,
RAD54B, RHOJ, SUPT3H, FOXA1, ACP4, TNFRSF6B, BNC1, POU4F1, ZBTB42, DCC, DLK2, CNTF, H3C8, ADORA2B, NR2F1, CES5A, HEATR1, NUPR1, FDX2, ANKRD13D, MAN2C1, CARD9, CACNA1A, HDC, TEX29,
ZXDB, USP48, CIB4, USH1G, GSG1, ANXA1, RETNLB, PNMA6F, DENND2D, ENPP3, CLEC7A, ALG10, GSDMA, EPCIP, PKD2L1, SELP, HLA-G, DYNC2H1, PSMG4, OAS2, CAPN9, C8orf48, ULBP3, CSTA, CDHR5,
ATOH1, SMCO1, TEX53, GSG1L2, GDF5, PRSS51, PNLDC1, TSGA13, MTRF1, LRRK2, PLAAT1, PTPRC, CALD1, CDR2, MYBPC1, TNKS, COX7B2, SOST, HMGCS2, ZNF148, PODXL, VAX2, NUDT18, FAABTP, PROX2,
TTC34, TMIGD2, TNS2, CT55, NUTM2G, PTPN20, CBS, DNAI2, SLC7A4, GJA9, CCDC170, DRC1, TUBA3E, GATA3, NT5C1B, ACAT1, PREB, NPFFR1, RASA4, TMEM132C, NMBR, ETV2, KLK4, SPDEF, CAMK2B,
CYBB, GABRA4, STOML3, UBA6, PARVG, HLA-DOB, GLMN, NOBOX, TMEM119, SAA4, AVPR2, CEBPD, NAB1
